Organism: Homo sapiens
Source: Enrichr library LINCS L1000 Chem Pert
Set type: genes differentially expressed after treatment with a drug or compound
Resource: https://clue.io/

Up-regulated or higher (52):
- ADRA1A (adrenoceptor alpha 1A)
- AGPAT2 (1-acylglycerol-3-phosphate O-acyltransferase 2)
- AP2S1 (adaptor related protein complex 2 subunit sigma 1)
- APEH (acylaminoacyl-peptide hydrolase)
- ASMTL (acetylserotonin O-methyltransferase like)
- ATAD2 (ATPase family AAA domain containing 2)
- ATG3 (autophagy related 3)
- ATP6V1E1 (ATPase H+ transporting V1 subunit E1)
- ATXN7L1 (ataxin 7 like 1)
- C11orf71 (chromosome 11 open reading frame 71)
- CCDC59 (coiled-coil domain containing 59)
- CCL25 (C-C motif chemokine ligand 25)
- CDHR1 (cadherin related family member 1)
- CEP68 (centrosomal protein 68)
- CFDP1 (chromatin remodeling protein CFDP1)
- CUL9 (cullin 9)
- DICER1 (dicer 1, ribonuclease III)
- DR1 (down-regulator of transcription 1)
- ERLIN1 (ER lipid raft associated 1)
- FAM120A (family with sequence similarity 120 member A)
- FAM234B (family with sequence similarity 234 member B)
- GAS2 (growth arrest specific 2)
- GPX2 (glutathione peroxidase 2)
- HMOX1 (heme oxygenase 1)
- HNRNPM (heterogeneous nuclear ribonucleoprotein M)
- HOXA5 (homeobox A5)
- HSP90B1 (heat shock protein 90 beta family member 1)
- HSPH1 (heat shock protein family H (Hsp110) member 1)
- IGF2BP2 (insulin like growth factor 2 mRNA binding protein 2)
- IGFBP1 (insulin like growth factor binding protein 1)
- ITGA6 (integrin subunit alpha 6)
- ITGB1BP1 (integrin subunit beta 1 binding protein 1)
- KDM4B (lysine demethylase 4B)
- KIF5C (kinesin family member 5C)
- KIFC3 (kinesin family member C3)
- LAP3 (leucine aminopeptidase 3)
- NREP (neuronal regeneration related protein)
- OTOF (otoferlin)
- PHGDH (phosphoglycerate dehydrogenase)
- PRCP (prolylcarboxypeptidase)
- PSMA7 (proteasome 20S subunit alpha 7)
- PSMG1 (proteasome assembly chaperone 1)
- PTK2B (protein tyrosine kinase 2 beta)
- RENBP (renin binding protein)
- RITA1 (RBPJ interacting and tubulin associated 1)
- SLC27A3 (solute carrier family 27 member 3)
- UBQLN2 (ubiquilin 2)
- VIPAS39 (VPS33B interacting protein, apical-basolateral polarity regulator, spe-39 homolog)
- ZNF586 (zinc finger protein 586)
- ZNF839 (zinc finger protein 839)
- ZNF93 (zinc finger protein 93)
- ZNRF4 (zinc and ring finger 4)

Down-regulated or lower (91):
CCL5, DSP, IL15, YRDC, EPHX2, ATP6V0C, ZNF83, DBR1, IL6ST, ZNF821, PLSCR2, DUT, GFRA2, CCDC40, ADM, ISL1, CDH9, BLNK, IER3, HAVCR1, BLOC1S1, PPIB, MBOAT7, ARL4A, FMO2,
ELAVL4, DUSP7, DUSP3, BEND5, ATXN10, ACTB, SMIM7, LSR, ARHGAP33, TP53BP1, GTF2H2B, PGRMC1, CAST, AOX1, BAHCC1, GOLPH3, HNRNPH2, ALDH3B1, KIR3DL1, ATP2A3, CCDC81, ETF1, CD3E, PDE4DIP, CCDC33,
CTAG2, BZW1, COLGALT2, BCL7A, SKIC2, ADAM28, ABHD6, IPO9, HBB, TNFRSF21, GABRR2, ARID5B, CCND1, AP3S2, ITGB3BP, EHMT1, NRXN2, LOC100508797, AGPAT1, CDC45, DPT, FAM53B, BCL6, CLCN6, ASB1,
HOXB8, CBFA2T2, DAXX, HESX1, CHD3, ADCY2, RUVBL1, SNX13, BTN2A1, ILRUN, ELK4, ACAT2, CLCNKB, STAT5B, DENR, DTNA

Gene set: CPC006 SNGM 6H-BRD-K52075040-44.4
